Gene set: CPC006 HA1E 6H-jjt-705-79.44
Species: Homo sapiens
Database: Enrichr library LINCS L1000 Chem Pert
Set type: genes differentially expressed after treatment with a drug or compound
Resource: https://clue.io/

Up-regulated or higher (24):
- CRY2 (cryptochrome circadian regulator 2)
- MEIS3P1 (Meis homeobox 3 pseudogene 1)
- ABCA4 (ATP binding cassette subfamily A member 4)
- IQGAP1 (IQ motif containing GTPase activating protein 1)
- ADH5 (alcohol dehydrogenase 5 (class III), chi polypeptide)
- CRTC3 (CREB regulated transcription coactivator 3)
- AASS (aminoadipate-semialdehyde synthase)
- NCR3 (natural cytotoxicity triggering receptor 3)
- MTMR7 (myotubularin related protein 7)
- TAF4 (TATA-box binding protein associated factor 4)
- NR2F6 (nuclear receptor subfamily 2 group F member 6)
- ITGB3 (integrin subunit beta 3)
- PRDM16 (PR/SET domain 16)
- GCLC (glutamate-cysteine ligase catalytic subunit)
- MAP2K2 (mitogen-activated protein kinase kinase 2)
- PTK2B (protein tyrosine kinase 2 beta)
- RARB (retinoic acid receptor beta)
- NBR1 (NBR1 autophagy cargo receptor)
- NCAPD2 (non-SMC condensin I complex subunit D2)
- ST3GAL6 (ST3 beta-galactoside alpha-2,3-sialyltransferase 6)
- ABCC6 (ATP binding cassette subfamily C member 6)
- GNAT1 (G protein subunit alpha transducin 1)
- PHKA1 (phosphorylase kinase regulatory subunit alpha 1)
- EPM2A (EPM2A glucan phosphatase, laforin)

Down-regulated or lower (7):
- ADAMTS2 (ADAM metallopeptidase with thrombospondin type 1 motif 2)
- CRB1 (crumbs cell polarity complex component 1)
- HEATR1 (HEAT repeat containing 1)
- ZSWIM1 (zinc finger SWIM-type containing 1)
- ZSCAN5A (zinc finger and SCAN domain containing 5A)
- VIPAS39 (VPS33B interacting protein, apical-basolateral polarity regulator, spe-39 homolog)
- ESS2 (ess-2 spliceosome associated protein)
